Organism: Homo sapiens
Source: Harmonizome dataset Carcinogenome Chemical Perturbation Carcinogenicity Signatures
Set type: small molecule perturbation
Association: gene-small molecule perturbation associations by differential expression of gene following small molecule perturbation
Measurement: gene expression by L1000 assay

Increased expression (30):
- SPAG4 (sperm associated antigen 4)
- NUDT9 (nudix hydrolase 9)
- LAGE3 (L antigen family member 3)
- ADGRE5 (adhesion G protein-coupled receptor E5)
- USP7 (ubiquitin specific peptidase 7)
- KLHL9 (kelch like family member 9)
- CNRIP1 (cannabinoid receptor interacting protein 1)
- MELK (maternal embryonic leucine zipper kinase)
- ATAD2B (ATPase family AAA domain containing 2B)
- EED (embryonic ectoderm development)
- MARF1 (meiosis regulator and mRNA stability factor 1)
- FADS2 (fatty acid desaturase 2)
- HSD17B11 (hydroxysteroid 17-beta dehydrogenase 11)
- CCT8 (chaperonin containing TCP1 subunit 8)
- SREK1 (splicing regulatory glutamic acid and lysine rich protein 1)
- APTX (aprataxin)
- TMEM164 (transmembrane protein 164)
- ATF7IP2 (activating transcription factor 7 interacting protein 2)
- ZWILCH (zwilch kinetochore protein)
- COPS7A (COP9 signalosome subunit 7A)
- VBP1 (VHL binding protein 1)
- COPS5 (COP9 signalosome subunit 5)
- DKC1 (dyskerin pseudouridine synthase 1)
- PSMD10 (proteasome 26S subunit, non-ATPase 10)
- HAPSTR1 (HUWE1 associated protein modifying stress responses)
- TMEM186 (transmembrane protein 186)
- BLMH (bleomycin hydrolase)
- SLC10A3 (solute carrier family 10 member 3)
- PBK (PDZ binding kinase)
- RPS6KA3 (ribosomal protein S6 kinase A3)

Decreased expression (29):
PCNA, RPA3, RNF167, PGAM4, XPNPEP1, CD44, BASP1, SGK1, PANK2, KDM3A, CFAP69, ADD3, WBP1L, CD24, HAND2, CCDC81, C1QBP, PROM1, ADGRG3, SNRPB, CDS2, BSPRY, UBTD1, AP5S1, GRN,
IMPACT, TYMS, TTLL7, MICU1

Gene list: CRCGN015_MCF10A.TP53.M_24H:L16
2,3-dibromo-1-propanol 100.8 um perturbation at 24 h in MCF10A.TP53.M (Carcinogenome)
